# Shigella flexneri_mouse_intestinal tissues_GDS3392_microbe:36

Organism: Mus musculus
Source: Enrichr library Microbe Perturbations from GEO
Set type: genes differentially expressed after infection
Resource: http://www.ncbi.nlm.nih.gov/geo/

Up-regulated or higher (376):
1200015M12Rik 1200016E24RIK Nat8f4 Tcim 2010003K11Rik Rtraf 3930401B19Rik Abcb1a Ace2 Acsl5 Actb Actg1 Actr2 Adamdec1 Agr2 Akr1a1 Aldh9a1 Amn Anxa2 Apobec1 Areg Arl1 Arl4a Arpc2 Arpc5
Atf3 Atp5mk Atp5pd Atp5pf Atp6ap2 Atp6v0e Atp6v1d AW112010 Azin1 BC094435 Bcl10 Bcl2a1d Bcl3 Bex3 Bex4 Bhlhe40 Birc3 Btg1 Bud31 Bzw1 C1galt1c1 Calm2 Calml4 Calr Casp4
Casp8 Ccdc71l Ccl11 Ccl2 Ccl20 Ccng2 Ccnl1 Ccrl2 Cd14 Cd55 Cdh1 Cdkn1a Ceacam1 Cebpa Cebpb Cebpd Cfl1 Chka Chmp5 Cldn4 Clrn3 Cmas Cox4i1 Cox6a1 Cox7a2l
Cps1 Creb3l3 Cstb Ctsb Ctsh Ctsl Cxcl1 Cxcl10 Cxcl11 Cxcl16 Cxcl2 Cxcl9 Cyc1 Cycs Cyp3a13 Cystm1 D17H6S56E-5 Ddit3 Ddx3x Defa24 Degs1 Depdc7 Dnaja1 Dnajb9 Dusp1
Dusp14 Dusp6 E430024C06RIK Eef1b2 Efhd2 Egr1 Eif1 Eif2s2 Eif4g2 Eif6 Elf3 Emp1 Enpep Eps8l3 Ereg Ero1a Errfi1 Etfdh Ets2 Fam162a Folr1 Fos Fuca2 Fuom Gbp2
Gbp2b Gbp3 Gbp7 Gch1 Glb1 Gm10268 Gm10269 Gm12191 Gm12481 Gm12508 Gm13363 Rpl37rt Gm16409 GM19420 Gm19579 Gm5526 Gm5805 Gm6402 Gm9790 Gnai3 Gng5 Gpbp1 Gpd2 Gpx1 Gpx4
Gramd2b Grpel2 Gsto1 Gtf2b Guca2a H19 H2az1 Hba-a2 Heph Hint1 Hmox1 Hs3st1 Hspa5 Icam1 Idh1 Ier2 Ier3 Ifi205 Ifi47 Ifih1 Ifit1 Ifitm1 Ifitm3 Ifrd1 Igsf5
Iigp1 Il1b Il6 Irf1 Irgm1 Isg15 Klf4 Klf5 Klf6 Krt18 Krt20 Krt8 Lamtor3 Lcn2 Ldha Lgals3 LOC100504949 LOC630855 Lrrfip1 Maff Marchf7 Mep1a Mmp13 Mob4 Mocs2
Morf4l2 Mptx1 Mttp Muc17 Naca Ndufa13 Ndufb8 Ndufb9 Nfkbia Nfkbiz Ngly1 Ninj1 Nme2 Noct Npc2 Npl Nr1h4 Nts Nupr1 Oasl1 Odc1 Ormdl1 P4hb Pank3 Parp14
Pdcd6 Pdhb Pfkfb3 Phlda1 Picalm Pik3c2a Pla2g12b Plat Plin2 Pls1 Plscr1 Pmaip1 Pnp Pnrc1 Pon2 Prelid3b Psma2 Ptp4a1 Ptp4a2 Rab30 Rack1 Rap1b Rassf1 Rbbp7 Rcan1
Rchy1 Rdh10 Reg3b Reg3g Reg4 Rela Retreg1 Rheb Rhob Rhoc Rhou Rhpn2 Rnf128 Rnf186 Rpl10a Rpl13 Rpl13a Rpl15 Rpl17-ps9 Rpl18 Rpl21 Rpl23a Rpl26 Rpl27a Rpl3
Rpl31-ps12 Rpl34 Rpl35a Rpl36 Rpl36al Rpl37a Rpl38 Rpl4 Rpl41 Rpl5 Rpl6 Rpl7a Rpl8 Rps11 Rps14 Rps16-ps2 Rps18 Rps23 Rps24 Rps25 Rps28 Rps3 Rps3a1 Rps5 Rps6-ps4
Rpsa Rsad2 Rtca Rtp4 S100a11 Saa3 Sar1b Sat1 Sec23a Selenof Serpina3g Serpinb1a Serpinb6b Slc20a1 Slc25a25 Slc28a2 Slc30a6 Slc35b3 Slc38a2 Slc3a1 Slc5a1 Slc7a9 Slfn2 Snx17 Socs3
Sod2 Spink4 Sptlc2 Sqstm1 Srgn Stk17b Stx3 Sult1d1 Synj2bp Tax1bp3 Tbc1d15 Tceal9 Tes Tff3 Tgoln1 Tgtp1 Timm23 Tm4sf20 Tm4sf4 Tma7 Tmsb10 Tmsb4x Tnfrsf12a Tnip1 Tob1
Tomm20 Top1 Tra2b Trf Trim15 Tspan8 Tuft1 Txndc17 Ubald2 Ugcg Ugdh Ugt2b34 Uqcrfs1 Vamp3 Vamp8 Vdac2 Vil1 Vps4b Wsb1 Xbp1 Xpnpep1 Zfand5 Zfp275 Zfp36 Zg16
Zup1

Down-regulated or lower (224):
1810009J06Rik, Prss3b, Abcg5, Abcg8, Abhd1, Abhd17c, Acaa1b, Acadm, Ace, Aco2, Actn4, Adh1, Adipor2, Agpat3, Aldh18a1, Aldob, Amy2a4, Anxa13, Aoc1, Ap1b1, Apoa1, Apoa2, Apoa4, Apoc2, Apoc3,
Apoe, Arhgdia, Ass1, Atp1b1, Atp5f1b, Atp5mc1, Atp5mc3, Atp5po, B2m, Bbox1, Bdh1, Bpnt1, Bsg, Capn15, Ccni, Cdhr5, Cdr2, Cela2a, Cela3b, Cideb, Cited2, Cldn2, Cldn7, Clec2h, Clptm1,
Cox19, Cox6c, Cox8a, Cpb1, Csf1r, Csnk2b, Cst6, Ctnnd1, Ctrb1, Ctsa, Ctsd, Ctss, Dab2, Dcn, Dhrs1, Ech1, Eef2, Eif4a2, Eif4h, Epcam, Ephx2, Faah, Fabp1, Fabp2, Fau,
Fbp1, Fcgbp, Fcgrt, Fth1, Fuca1, Gabarap, Gclm, Gga2, Gip, Gjb2, Glo1, Glrx, Gm13430, Ubb-ps, Gm4076, Gnpda1, Gpt, Gpx3, Guca2b, H1f2, H2-K1, H2-T3, H2az2, H2bc13, H3f3a,
Hadh, Hbb-b1, H2ac23, Ifi27l2b, Ifi30, Ifi35, Ifit2, Il10rb, Kxd1, Lad1, Laptm4a, Lct, Leap2, Lgals2, Lgals3bp, Lgals9, Lipa, LOC100044627, Mdh1, Mdh2, Mertk, Mfge8, Mgst1, Ms4a10, MARC2,
Muc13, Myl6, Myo15b, Myo5b, Myo7b, Naga, Ndufa11, Ndufa3, Ndufa6, Neat1, Nipsnap3b, Oas1a, Oasl2, Oat, Ogdh, Pck1, Pcyt1a, Pdcd4, Pdk4, Pef1, Pfn1, Plac8, Plagl1, Plcb3, Plekhf1,
Pnliprp1, Ppia, Prap1, Prkcsh, Prss1, Prss2, Prss3, Try5, Psme1, Rbp2, Reep6, Renbp, Rmnd5a, Rnase1, Rnf167, Rnpepl1, Rpl10, Rpl11, Rpl17-ps10, Rpl23, Rpl36a, Rplp0, Rps10, Rps15a, Rps17,
Rps2, Rps29, Rps4x, Sdhd, Sec31a, Sectm1b, Sel1l3, Sema4a, Sema4g, Sephs2, Sgk1, Slc15a1, Slc25a3, Slc27a4, Slc34a2, Slc3a2, Slc40a1, Slc51a, Slc7a7, Smcp, Snx3, Snx9, Spink1, Spint2, Spns2,
Sptan1, St3gal4, Tdrp, Tfg, Tm6sf2, Tm9sf2, Tmbim6, Tmem106a, Tmem131, Tmem37, Tmem98, Tmt1b, Tpt1, Trav9d-3, Trim31, Tsc22d3, Txnip, Uqcrb, Uqcrc1, Ush1c, Ybx1, Chchd2l2, Reg1, Zdhhc12

Study: GDS3392
